CPC010 MCF7 24H-BRD-A25170757-10.0
Homo sapiens, Enrichr library LINCS L1000 Chem Pert

Set type: genes differentially expressed after treatment with a drug or compound
Resource: https://clue.io/

Up-regulated or higher (46):
ARHGDIA, HNRNPH2, DSG2, YME1L1, ADH5, GMNN, GAR1, DPYD, KCNA2, BHLHE40, CACYBP, CCL5, HMBS, ATAD2, ERVMER34-1, HLF, AKIRIN2-AS1, NAXD, MAGOHB, DUSP22, CASP6, EP400, AKR1C1, AMOT, CEP85,
GRN, AKR1A1, PTK2B, GHR, ACTL7A, BAX, CIB2, ACTG1, BATF, DPT, BMP7, AMACR, NVL, HLTF, ID4, COMT, SDHAF3, APEH, LDB3, ITGAE, ALPG

Down-regulated or lower (25):
- LSR (lipolysis stimulated lipoprotein receptor)
- BCL7A (BAF chromatin remodeling complex subunit BCL7A)
- POU3F2 (POU class 3 homeobox 2)
- COCH (cochlin)
- AMACR (alpha-methylacyl-CoA racemase)
- CDC16 (cell division cycle 16)
- GLI2 (GLI family zinc finger 2)
- PLSCR4 (phospholipid scramblase 4)
- LAGE3 (L antigen family member 3)
- WNT7A (Wnt family member 7A)
- CXCL2 (C-X-C motif chemokine ligand 2)
- CHML (CHM like Rab escort protein)
- PLIN3 (perilipin 3)
- PTPRF (protein tyrosine phosphatase receptor type F)
- WSB2 (WD repeat and SOCS box containing 2)
- SLC19A4P (solute carrier family 19 member 4, pseudogene)
- PDE4DIP (phosphodiesterase 4D interacting protein)
- PPID (peptidylprolyl isomerase D)
- IL16 (interleukin 16)
- PTPN21 (protein tyrosine phosphatase non-receptor type 21)
- ZNF10 (zinc finger protein 10)
- PATJ (PATJ crumbs cell polarity complex component)
- CCNC (cyclin C)
- OR7C1 (olfactory receptor family 7 subfamily C member 1)
- HTR3A (5-hydroxytryptamine receptor 3A)
